# TJP2

Organism: Homo sapiens
Source: CM4AI KOLF21J CRISPRi Gene Perturbation Atlas, Harmonizome

Up-regulated genes (195):
ABO, ACOT11, ACOT4, ACVRL1, ADAMTS16, ADAMTS19, ADH1A, ADM5, AGR2, AGR3, ALDH1A1, AMN, APOL3, ARG1, ARHGAP15, ARR3, ASB14, ASTL, BDKRB2, BIK, BTN1A1, C5AR1, C8orf82, CAND1, CAPN3,
CC2D2B, CCR3, CD300A, CD53, CDH3, CFAP99, CHADL, CLDN34, CLNK, COL17A1, COL9A2, CR1, CSPG5, DBH, DCAF10, DEFB134, DGCR2, DHX33, DLX3, DNAAF1, DPYSL4, DUSP26, DYNC2I1, EBF3, EDAR,
EFCAB12, ENO4, EPM2AIP1, ERCC1, EVPL, EXOSC5, F12, FAIM2, FAM237A, FCRLB, FIBIN, FMO2, FMOD, GABRR1, GLRA3, GLYAT, GOLGA8K, GPR21, GPR78, GRIA2, GSG1, H3C13, HPD, HPGD, HSPA1L,
HTR1E, HTR4, IARS2, IDO2, IFIT2, IGFBP7, IHH, IL1B, IL31RA, IL36R, INTS11, IRF2BP1, ITGB1, KCTD4, KLHL41, KRABD3, KRT3, KRT78, LGALS4, LMBRD2, LOC124906892, LOXHD1, LRRC10B, LRRC25, LRRC71,
LRRC73, LRRC74A, MAN1B1, MC1R, MIXL1, MOAP1, MSC, MYH2, MYL7, NBPF10, NDP, NPIPB15, NPPA, NR1I2, NT5DC4, NUDT17, NXN, NXPH4, OLFML1, OMG, OR2A25, OR2AG1, OR52P1, P2RY13, PADI6,
PDE6C, POLE4, POU2AF1, POU2F3, PPP2R2C, PROKR2, PRPF18, PRSS36, PTGFR, PTPRG, PZP, RAB6D, RAB7B, RABGAP1, REM2, REP15, RHOJ, RPL32, RSPO3, RTN4RL1, SDR16C5, SDR42E1, SFXN3, SIX3, SLC10A6,
SLC22A7, SLC28A1, SLC39A12, SLC4A9, SLX9, SMIM23, SMIM45, SNURF, SPDYE12, SPINK6, SPMAP2L, SRGN, SSX3, ST6GALNAC2, STEAP2, STOML3, SYT15B, TACSTD2, TAF7L, TIMM13, TMC8, TMEM179, TMOD1, TMPRSS13, TNFRSF18,
TNS2, TOMM40L, TPP1, TRPV3, TTL, UBE2R2, UGT2A1, ULBP3, USE1, UTS2, VIT, VMP1, WASF2, ZBTB42, ZNF2, ZNF534, ZNF575, ZNF804B, ZNF827, ZNHIT3
